Silenced gene: TIMM50
Species: Homo sapiens
Database: CM4AI KOLF21J CRISPRi Gene Perturbation Atlas, Harmonizome

Up-regulated genes (289):
AAK1 ABRA ACADL ACADS ADAM21 ADAMTSL5 ADAT3 ADTRP ALLC ALPK2 ANGPTL3 ARL11 ART4 ASF1A ATF5 ATOH7 ATP1A4 B3GNT3 B4GALNT2 BEAN1 BHLHA15 BIN2 BLNK BMP15 BTNL2
C1QL3 C2orf72 C5AR1 CA5A CAB39L CALR3 CCDC154 CCN5 CCNB1IP1 CD22 CDCA3 CDH22 CENATAC CHRNA1 CHSY3 CIAO2A CIMAP1D CLCNKA CLEC6A CNGB1 COL15A1 COL20A1 COX6A1 CPED1 CRB1
CREB5 CSNK2B CXCL14 CXCL16 CYBB CYP4B1 CYP51A1 DBH DCC DCLK1 DDIT4 DHRSX DLGAP5 DMRTB1 DNAAF1 DPY19L1 EDN2 EEF1A1 EIF1 ELF3 EVPL EXOC3L4 F2RL3 FAM240C FAM43B
FAM9B FARP1 FCRLB FDX1 FEZ2 FGFR1 FOLH1 FOXB1 FOXJ1 FRK FTH1 FTL GABRA4 GDF7 GLS2 GPR35 GPR37L1 GRAMD1A GTPBP2 GULP1 H2BC3 H4C15 HAS1 HEPACAM HERC4
HEY2 HKDC1 HLA-DMB HOPX HSPB6 HTR4 HTR6 ICAM5 IER5L IFIT1 IFIT2 IFITM1 IL17C IL17D IL36R IL6 IMPG1 INSYN1 JUN JUND KANSL1L KCNC2 KCNN4 KCNT2 KIAA0825
KL KMO KNOP1 KRT3 LCN2 LEAP2 LOC122526780 LOC124902436 LRP12 LRRC4 LTB4R2 LY6L MAB21L3 MAGEB17 MAL2 MAP1B MAPK8IP2 MBD4 MBLAC1 MED10 MEIKIN METTL21C MICA MSC MTA1
MTHFD2 MUCL1 NBPF15 NELL1 NF1 NGFR NIBAN1 NLRP13 NMUR1 NOS1AP NPIPA3 NPIPB15 NPM2 OLAH OPLAH OR13G1 OR2B6 OR56B2 PABPC1L2A PARVG PATE4 PCDHB10 PCDHB11 PCDHB12 PCDHB7
PCDHGA12 PCDHGB3 PDK4 PDZRN4 PIK3R6 PIWIL1 PKLR PLA2G4A PLAAT3 PLET1 PNMA8B PNPLA8 POM121L2 PPEF2 PPP4R1 PRB3 PRELP PRKAB2 PRNP PRSS2 PRSS21 PSAT1 PTGDR PTGDS RARRES2
RASA4B RBM48 RGS20 RGS7 RIPK2 RNASE9 RNF13 RPA4 RPL10A RPL15 RPL34 RPL39 RPL5 RPS19 RPS2 RPS20 RPS24 RPS7 RUMY1 SAMD4B SCNN1G SCYL3 SEL1L2 SERPINB8 SH2D1B
SHC4 SHROOM4 SIGLEC1 SIGLEC15 SLC10A3 SLC11A1 SLC22A24 SLC28A2 SLC35G6 SLC52A1 SLC7A11 SLC9A3 SLC9B1 SNAPC1 SOWAHB SPHKAP SPINT3 SPMIP11 SPTLC3 SQSTM1 ST3GAL3 STC2 SULT1C3 SYT7 SYTL4
TAF1D TAS2R1 TBATA TBC1D26 TCEA1 TEKT1 TEKT3 TEX101 THRB TIMD4 TLR5 TLR7 TMBIM4 TMCC1 TMEM132D TMEM145 TMEM215 TMEM275 TMEM82 TNS4 TPT1 TPTE2 TRIM55 TRPC7 TTC29
TTC7B TUBA4B UGP2 VAV1 VIM VPS50 VTI1B WFDC11 YLPM1 ZNF143 ZNF391 ZNF835 ZNF850 ZNF90
